# HTT-ATXN2 Shared Co-Expressed Genes In HD-associated Brain Region PMID29249939

Organism: Homo sapiens
Source: Enrichr library HDSigDB Human 2021
Set type: gene signatures collected for Huntington's disease research
Resource: https://www.hdinhd.org/

Genes (81):
AARS1, ABCA3, ACTR1B, AHSA1, AP3D1, ARHGEF11, ATG13, B3GAT3, BAP1, BCAS3, BTBD2, CA1, CCDC124, CDK16, CHST10, CIDEC, CLPTM1, CMTR1, CUL1, DALRD3, DMAP1, DVL1, DVL1P1, EFTUD2, EIF4G1,
ENTPD4, FAM32A, FAM50A, FBXW5, FSD1, GAK, GOT1, HMG20A, HMGA1, HTRA2, IGSF8, IKBKG, IQSEC1, KIF1A, KLHDC3, LSM4, MAPK8IP2, MEGF8, MEN1, MPRIP, PCGF3, PIN1, PITRM1, PKM, PLEKHJ1,
PLEKHM2, POLR2E, PPP1R12C, PPP2R1A, PREP, PRRC2A, PSMD3, PSMG3, PWP2, RAB35, RUSC2, RUVBL2, SBF1, SGSM3, SGTA, SH3BP5L, SLC25A11, SMARCA4, SPTAN1, STUB1, TMEM203, TRPM2, TUBG2, UBA1, UBR4,
VARS1, VPS11, VPS53, YARS1, YIF1B, ZGPAT

Study: PMID:29249939
